CPC013 PC3 6H-rjc 00330-10.0
Homo sapiens, Enrichr library LINCS L1000 Chem Pert

Set type: genes differentially expressed after treatment with a drug or compound
Resource: https://clue.io/

Up-regulated or higher (28):
- CDC14A (cell division cycle 14A)
- COPS7B (COP9 signalosome subunit 7B)
- CTSL (cathepsin L)
- DBI (diazepam binding inhibitor, acyl-CoA binding protein)
- DNMT1 (DNA methyltransferase 1)
- DTNA (dystrobrevin alpha)
- DYNC1LI2 (dynein cytoplasmic 1 light intermediate chain 2)
- GOLT1B (golgi transport 1B)
- H2BC8 (H2B clustered histone 8)
- HAVCR1 (hepatitis A virus cellular receptor 1)
- IGHMBP2 (immunoglobulin mu DNA binding protein 2)
- INF2 (inverted formin 2)
- KDM4A (lysine demethylase 4A)
- KLRC3 (killer cell lectin like receptor C3)
- KRT31 (keratin 31)
- LONP2 (lon peptidase 2, peroxisomal)
- NCAPD2 (non-SMC condensin I complex subunit D2)
- NPM1 (nucleophosmin 1)
- PHKA1 (phosphorylase kinase regulatory subunit alpha 1)
- PPFIBP2 (PPFIB scaffold protein 2)
- PPIA (peptidylprolyl isomerase A)
- PRDM16 (PR/SET domain 16)
- PSMD10 (proteasome 26S subunit, non-ATPase 10)
- PTGDR (prostaglandin D2 receptor)
- SFRP1 (secreted frizzled related protein 1)
- YIPF1 (Yip1 domain family member 1)
- ZNF492 (zinc finger protein 492)
- ZNF768 (zinc finger protein 768)

Down-regulated or lower (23):
ABCC3, ACTL8, ADGRB1, APOC4, ASGR2, ATG12, BABAM2, BAHD1, BRCA2, BTC, CAPNS1, CASP10, CIB2, CPNE6, DCTN5, ERAP1, FBLN1, HADHA, HADHB, HCG4B, HNRNPH2, RAB27A, SZRD1
